Bergenin_COLO 205
Homo sapiens, Harmonizome dataset Tahoe Therapeutics Tahoe 100M Perturbation Atlas

Bergenin perturbation in COLO 205 cell line (Tahoe Therapeutics)

Set type: drug perturbation
Association: gene-drug perturbation associations by differential expression of gene following drug perturbation
Measurement: gene expression by RNA-seq

Increased expression (100):
- LMO7 (LIM domain 7)
- LRCH1 (leucine rich repeats and calponin homology domain containing 1)
- AKAP13 (A-kinase anchoring protein 13)
- NFAT5 (nuclear factor of activated T cells 5)
- GCLC (glutamate-cysteine ligase catalytic subunit)
- MYO1E (myosin IE)
- SIPA1L2 (signal induced proliferation associated 1 like 2)
- DSCAM (DS cell adhesion molecule)
- ITGA2 (integrin subunit alpha 2)
- SPTBN1 (spectrin beta, non-erythrocytic 1)
- C6orf132 (chromosome 6 open reading frame 132)
- CTNNA1 (catenin alpha 1)
- B4GALT5 (beta-1,4-galactosyltransferase 5)
- TNFRSF21 (TNF receptor superfamily member 21)
- TOX3 (TOX high mobility group box family member 3)
- ELF3 (E74 like ETS transcription factor 3)
- EPS8 (EGFR pathway substrate 8, signaling adaptor)
- SMAD3 (SMAD family member 3)
- TMC5 (transmembrane channel like 5)
- ERN1 (endoplasmic reticulum to nucleus signaling 1)
- ASPH (aspartate beta-hydroxylase)
- UBC (ubiquitin C)
- EZR (ezrin)
- MLPH (melanophilin)
- ANXA2 (annexin A2)
- FHL2 (four and a half LIM domains 2)
- DPP4 (dipeptidyl peptidase 4)
- ERC2 (ELKS/RAB6-interacting/CAST family member 2)
- SHB (SH2 domain containing adaptor protein B)
- PRSS3 (serine protease 3)
- AREG (amphiregulin)
- BAIAP2L1 (BAR/IMD domain containing adaptor protein 2 like 1)
- STAT3 (signal transducer and activator of transcription 3)
- PDZD8 (PDZ domain containing 8)
- ITGA3 (integrin subunit alpha 3)
- LOC102724023 (glutamine amidotransferase class 1 domain containing 3B)
- RFFL (ring finger and FYVE like domain containing E3 ubiquitin protein ligase)
- KLF5 (KLF transcription factor 5)
- PTMA (prothymosin alpha)
- DST (dystonin)
- KYNU (kynureninase)
- MAP3K5 (mitogen-activated protein kinase kinase kinase 5)
- DUSP10 (dual specificity phosphatase 10)
- MAN1A1 (mannosidase alpha class 1A member 1)
- EREG (epiregulin)
- TUT7 (terminal uridylyl transferase 7)
- CTNND1 (catenin delta 1)
- GCC2 (GRIP and coiled-coil domain containing 2)
- EFNB2 (ephrin B2)
- YAP1 (Yes1 associated transcriptional regulator)
- CD55 (CD55 molecule (Cromer blood group))
- HSP90AA1 (heat shock protein 90 alpha family class A member 1)
- DIP2B (DIP2 acetate--CoA ligase B (putative))
- NPEPPS (aminopeptidase puromycin sensitive)
- CRIM1 (cysteine rich transmembrane BMP regulator 1)
- PCBP2 (poly(rC) binding protein 2)
- BCL2L1 (BCL2 like 1)
- ST14 (ST14 transmembrane serine protease matriptase)
- FNIP2 (folliculin interacting protein 2)
- RPL7L1 (ribosomal protein L7 like 1)
- FZR1 (fizzy and cell division cycle 20 related 1)
- PDXDC1 (pyridoxal dependent decarboxylase domain containing 1)
- GPCPD1 (glycerophosphocholine phosphodiesterase 1)
- SLK (STE20 like kinase)
- GPRC5A (G protein-coupled receptor class C group 5 member A)
- TMEM65 (transmembrane protein 65)
- FTL (ferritin light chain)
- DOCK5 (dedicator of cytokinesis 5)
- TRIB1 (tribbles pseudokinase 1)
- ALCAM (activated leukocyte cell adhesion molecule)
- RND3 (Rho family GTPase 3)
- SPRED1 (sprouty related EVH1 domain containing 1)
- TM4SF1 (transmembrane 4 L six family member 1)
- EIF5B (eukaryotic translation initiation factor 5B)
- HUWE1 (HECT, UBA and WWE domain containing E3 ubiquitin protein ligase 1)
- KTN1 (kinectin 1)
- PPP1CB (protein phosphatase 1 catalytic subunit beta)
- SPINK1 (serine peptidase inhibitor Kazal type 1)
- SLTM (SAFB like transcription modulator)
- NIBAN2 (niban apoptosis regulator 2)
- CFLAR (CASP8 and FADD like apoptosis regulator)
- GTF2IRD1 (GTF2I repeat domain containing 1)
- USP54 (ubiquitin specific peptidase 54)
- PTPN22 (protein tyrosine phosphatase non-receptor type 22)
- CTNNB1 (catenin beta 1)
- RPS6KA3 (ribosomal protein S6 kinase A3)
- SOX9 (SRY-box transcription factor 9)
- GCNT3 (glucosaminyl (N-acetyl) transferase 3, mucin type)
- MYO5B (myosin VB)
- NCOR2 (nuclear receptor corepressor 2)
- CSTB (cystatin B)
- LIMA1 (LIM domain and actin binding 1)
- CYSTM1 (cysteine rich transmembrane module containing 1)
- CAPN8 (calpain 8)
- MYOF (myoferlin)
- TPT1 (tumor protein, translationally-controlled 1)
- PDLIM5 (PDZ and LIM domain 5)
- CTBP2 (C-terminal binding protein 2)
- LAMB3 (laminin subunit beta 3)
- ZBTB38 (zinc finger and BTB domain containing 38)

Decreased expression (100):
- GMDS (GDP-mannose 4,6-dehydratase)
- STAT1 (signal transducer and activator of transcription 1)
- ARHGAP26 (Rho GTPase activating protein 26)
- CHST11 (carbohydrate sulfotransferase 11)
- BTBD9 (BTB domain containing 9)
- MX1 (MX dynamin like GTPase 1)
- RIGI (RNA sensor RIG-I)
- EPSTI1 (epithelial stromal interaction 1)
- EGLN3 (egl-9 family hypoxia inducible factor 3)
- DDX60 (DExD/H-box helicase 60)
- PRKCA (protein kinase C alpha)
- SNTB1 (syntrophin beta 1)
- RNF213 (ring finger protein 213)
- RAD51B (RAD51 paralog B)
- ZBTB20 (zinc finger and BTB domain containing 20)
- SYNE2 (spectrin repeat containing nuclear envelope protein 2)
- HSP90B1 (heat shock protein 90 beta family member 1)
- DDX60L (DExD/H-box 60 like)
- PARP14 (poly(ADP-ribose) polymerase family member 14)
- PLSCR1 (phospholipid scramblase 1)
- NPSR1 (neuropeptide S receptor 1)
- RSAD2 (radical S-adenosyl methionine domain containing 2)
- AGAP1 (ArfGAP with GTPase domain, ankyrin repeat and PH domain 1)
- EPHB2 (EPH receptor B2)
- ASH1L (ASH1 like histone lysine methyltransferase)
- PLSCR2 (phospholipid scramblase 2)
- STS (steroid sulfatase)
- FOXP1 (forkhead box P1)
- XAF1 (XIAP associated factor 1)
- SORBS1 (sorbin and SH3 domain containing 1)
- DSCAML1 (DS cell adhesion molecule like 1)
- IRF1 (interferon regulatory factor 1)
- NAALADL2 (N-acetylated alpha-linked acidic dipeptidase like 2)
- ZMYND8 (zinc finger MYND-type containing 8)
- SP100 (SP100 nuclear body protein)
- TXNIP (thioredoxin interacting protein)
- RHOBTB3 (Rho related BTB domain containing 3)
- TSHZ2 (teashirt zinc finger homeobox 2)
- RABGAP1L (RAB GTPase activating protein 1 like)
- PKM (pyruvate kinase M1/2)
- EXT1 (exostosin glycosyltransferase 1)
- PATJ (PATJ crumbs cell polarity complex component)
- SCD (stearoyl-CoA desaturase)
- PCCA (propionyl-CoA carboxylase subunit alpha)
- PARP4 (poly(ADP-ribose) polymerase family member 4)
- EGR1 (early growth response 1)
- TRIO (trio Rho guanine nucleotide exchange factor)
- CD46 (CD46 molecule)
- NDRG1 (N-myc downstream regulated 1)
- TAS2R14 (taste 2 receptor member 14)
- SSH2 (slingshot protein phosphatase 2)
- DIAPH3 (diaphanous related formin 3)
- GRIN2B (glutamate ionotropic receptor NMDA type subunit 2B)
- TRIM25 (tripartite motif containing 25)
- PHF3 (PHD finger protein 3)
- RUNX1 (RUNX family transcription factor 1)
- SPATA13 (spermatogenesis associated 13)
- PRELID2 (PRELI domain containing 2)
- VEGFA (vascular endothelial growth factor A)
- SAMD12 (sterile alpha motif domain containing 12)
- DDX17 (DEAD-box helicase 17)
- MGAT5 (alpha-1,6-mannosylglycoprotein 6-beta-N-acetylglucosaminyltransferase)
- IGF1R (insulin like growth factor 1 receptor)
- LRBA (LPS responsive beige-like anchor protein)
- PMP22 (peripheral myelin protein 22)
- LYZ (lysozyme)
- IFIT3 (interferon induced protein with tetratricopeptide repeats 3)
- VCL (vinculin)
- FNDC3A (fibronectin type III domain containing 3A)
- BCLAF1 (BCL2 associated transcription factor 1)
- MECOM (MDS1 and EVI1 complex locus)
- OASL (2'-5'-oligoadenylate synthetase like)
- CTSD (cathepsin D)
- TBC1D22A (TBC1 domain family member 22A)
- AP3B1 (adaptor related protein complex 3 subunit beta 1)
- SQSTM1 (sequestosome 1)
- VPS13B (vacuolar protein sorting 13 homolog B)
- CLYBL (citramalyl-CoA lyase)
- ZC3HAV1 (zinc finger CCCH-type containing, antiviral 1)
- HNRNPA2B1 (heterogeneous nuclear ribonucleoprotein A2/B1)
- HMGCS1 (3-hydroxy-3-methylglutaryl-CoA synthase 1)
- MSI2 (musashi RNA binding protein 2)
- ZNF207 (zinc finger protein 207)
- ATP1A4 (ATPase Na+/K+ transporting subunit alpha 4)
- PABPC1 (poly(A) binding protein cytoplasmic 1)
- ZMYM2 (zinc finger MYM-type containing 2)
- VOPP1 (VOPP1 WW domain binding protein)
- CCNL1 (cyclin L1)
- MED13L (mediator complex subunit 13L)
- RALGAPA2 (Ral GTPase activating protein catalytic subunit alpha 2)
- ARHGEF38 (Rho guanine nucleotide exchange factor 38)
- GBE1 (1,4-alpha-glucan branching enzyme 1)
- MAML2 (mastermind like transcriptional coactivator 2)
- GRM8 (glutamate metabotropic receptor 8)
- SERINC5 (serine incorporator 5)
- CSTPP1 (centriolar satellite-associated tubulin polyglutamylase complex regulator 1)
- PTEN (phosphatase and tensin homolog)
- PHF14 (PHD finger protein 14)
- SETX (senataxin)
- COMMD10 (COMM domain containing 10)
